CPC002 HCC515 24H-zm 306416 hydrochloride-10.0
Homo sapiens, Enrichr library LINCS L1000 Chem Pert

Set type: genes differentially expressed after treatment with a drug or compound
Resource: https://clue.io/

Up-regulated or higher (81):
- PTK2B (protein tyrosine kinase 2 beta)
- CBLB (Cbl proto-oncogene B)
- ZNHIT2 (zinc finger HIT-type containing 2)
- CD33 (CD33 molecule)
- CBLL1 (Cbl proto-oncogene like 1)
- ATP2A2 (ATPase sarcoplasmic/endoplasmic reticulum Ca2+ transporting 2)
- ELP4 (elongator acetyltransferase complex subunit 4)
- BMAL1 (basic helix-loop-helix ARNT like 1)
- CD81 (CD81 molecule)
- POLD4 (DNA polymerase delta 4, accessory subunit)
- SERPINB3 (serpin family B member 3)
- GSTM1 (glutathione S-transferase mu 1)
- ZNF783 (zinc finger protein 783)
- BLK (BLK proto-oncogene, Src family tyrosine kinase)
- MNAT1 (MNAT1 component of CDK activating kinase)
- ANKRD12 (ankyrin repeat domain 12)
- ZNHIT3 (zinc finger HIT-type containing 3)
- PGRMC1 (progesterone receptor membrane component 1)
- CLSTN3 (calsyntenin 3)
- TRIM13 (tripartite motif containing 13)
- AGPAT2 (1-acylglycerol-3-phosphate O-acyltransferase 2)
- CDC42 (cell division cycle 42)
- BEX4 (brain expressed X-linked 4)
- DNAJA2 (DnaJ heat shock protein family (Hsp40) member A2)
- LAIR1 (leukocyte associated immunoglobulin like receptor 1)
- POLG2 (DNA polymerase gamma 2, accessory subunit)
- CLN3 (CLN3 lysosomal/endosomal transmembrane protein, battenin)
- CCHCR1 (coiled-coil alpha-helical rod protein 1)
- CASKIN2 (CASK interacting protein 2)
- BBOX1 (gamma-butyrobetaine hydroxylase 1)
- EMX1 (empty spiracles homeobox 1)
- CLASP2 (cytoplasmic linker associated protein 2)
- DPY19L2P2 (DPY19L2 pseudogene 2)
- EHD1 (EH domain containing 1)
- WIPF2 (WAS/WASL interacting protein family member 2)
- SNTB2 (syntrophin beta 2)
- DICER1 (dicer 1, ribonuclease III)
- CEP135 (centrosomal protein 135)
- GINS2 (GINS complex subunit 2)
- KLHL27 (kelch like family member 27)
- ZNF79 (zinc finger protein 79)
- DYNLL1 (dynein light chain LC8-type 1)
- EGR4 (early growth response 4)
- NMT1 (N-myristoyltransferase 1)
- ARMH3 (armadillo like helical domain containing 3)
- CDC14B (cell division cycle 14B)
- CEBPD (CCAAT enhancer binding protein delta)
- GNB5 (G protein subunit beta 5)
- RENBP (renin binding protein)
- APMAP (adipocyte plasma membrane associated protein)
- NOL3 (nucleolar protein 3)
- TENT4A (terminal nucleotidyltransferase 4A)
- ZNHIT6 (zinc finger HIT-type containing 6)
- STK10 (serine/threonine kinase 10)
- DNAH3 (dynein axonemal heavy chain 3)
- POP4 (POP4 ribonuclease P/MRP subunit)
- ATP5ME (ATP synthase membrane subunit e)
- DUSP2 (dual specificity phosphatase 2)
- NFATC4 (nuclear factor of activated T cells 4)
- WIPI1 (WD repeat domain, phosphoinositide interacting 1)
- CGA (glycoprotein hormones, alpha polypeptide)
- ENPP1 (ectonucleotide pyrophosphatase/phosphodiesterase 1)
- CUL5 (cullin 5)
- CALM1 (calmodulin 1)
- EP300 (EP300 lysine acetyltransferase)
- FRS2 (fibroblast growth factor receptor substrate 2)
- ABR (ABR activator of RhoGEF and GTPase)
- PLA2G2E (phospholipase A2 group IIE)
- ASCL1 (achaete-scute family bHLH transcription factor 1)
- SEC61A2 (SEC61 translocon subunit alpha 2)
- CENPQ (centromere protein Q)
- PAF1 (PAF1 component of Paf1/RNA polymerase II complex)
- CHRDL1 (chordin like 1)
- CRYZ (crystallin zeta)
- COPS8 (COP9 signalosome subunit 8)
- CALD1 (caldesmon 1)
- RASGRF1 (Ras protein specific guanine nucleotide releasing factor 1)
- TMEM230 (transmembrane protein 230)
- ZNF787 (zinc finger protein 787)
- B3GNT3 (UDP-GlcNAc:betaGal beta-1,3-N-acetylglucosaminyltransferase 3)
- TM4SF1 (transmembrane 4 L six family member 1)

Down-regulated or lower (72):
LINC01565, PPP2R5D, GYG2, CAD, FAM234B, HUNK, HNRNPAB, AIF1, CD47, EPHA3, GPATCH1, CTRL, CDC16, PTPN21, CA4, ADAMTS7, C2CD2, NPBWR2, CDC40, HAUS7, CIAO3, HDC, COL5A1, MVB12B, HSPG2,
IPO9, HLA-DMA, FAM153A, AKIRIN2-AS1, AKR1A1, ASB1, FAM149B1, AP2S1, JADE2, CEP76, CD36, ARHGAP26, ATP6V0C, ITGB5, IMPG1, HCN2, PRPF18, HES1, ITPR1, ADAM23, AKR1B1, CALU, ARSD, CARMIL1, ACSBG1,
AHSA1, PLEKHH3, SH3BP5, CDH17, HYOU1, AMACR, AMIGO2, CPSF4, BICD2, AHSG, CENPS, PXN, FOXG1, DCAF7, BMP7, NOLC1, ALX3, EED, ABAT, BBIP1, HUS1, HDAC6
